# Acyclovir-330 mg/kg in Saline-Rat-Liver-1d

Organism: Rattus norvegicus
Source: Enrichr library DrugMatrix
Set type: genes differentially expressed in rat or human cells and tissues after a compound
Resource: https://ntp.niehs.nih.gov/drugmatrix/

Up-regulated or higher (311):
Abcb11, Abcc2, Abcc6, Abhd14b, Abhd2, Abhd8, Abtb2, Acox2, Acsl1, Acsl4, Acy1, Adamts1, Adhfe1, Adi1, Adora3, Adss2, Aif1, Aipl1, Akap4, Akr1a1, Akr1c14, Akr1c3, Akr1d1, Alb, Aldh3a2,
Ammecr1l, Ankrd13c, Aox1, Apoa2, Apoa5, Arf4, Tat, Atp2b1, Atp5f1a, Atp6v0b, Azgp1, Baat, Banf1, Bcap31, Bmp1, Bsg, Btf3, C10h5orf15, C13h1orf115, C1qa, C1qb, C1qc, C1s, C2, C3,
C4bpa, Ca3, Cand1, Canx, Carhsp1, Cavin3, Cd1d1, Cd3d, Cept1, Cert1, Chka, Chst10, Cib1, Cidea, Clec4f, Clp1, Clpx, Clta, Clu, Cmpk1, Col18a1, Comt, Copa, Cope, Copz1,
Cox18, Cp, Cpb1, Cpeb4, Crot, Csad, Cth, Ctss, Cxcl11, Cxhxorf38, Cxxc5, Cyb5a, Cyp1a2, Cyp2c22, Cyp2c6, Cyp3a18, Cyp3a23-3a1, Cyp4f6, Cyp51, Ddc, Ddx6, Dhtkd1, Dnajc3, Dstn, Dus1l,
Dusp7, Dync1i2, Ebpl, Echs1, Ehhadh, Eif4a1, Emc3, Ephx1, Ephx2, Fabp4, Fabp7, Fahd1, Fahd2a, Fasn, Fbxw11, Fcna, Fgb, Fkbp1a, Fmo5, Folr1, Fth1, G0s2, G6pc1, Gabarap, Gadd45a,
Gamt, Gc, Gck, Gdi2, Glod5, Glyatl2, Gne, Grhpr, Grpel1, Gstm1, Gsta3, Gstt3, Gucy1b2, Guk1, Hadhb, Hand1, Hao2, Havcr1, Hdac1, Helz2, Herpud1, Hhex, Hibadh, Hmga2, Hmgcr, Hmgcs1,
Hnrnpa1, Hnrnpm, Hp, Hpn, Hprt1, Hrg, HSD3B, Hsd3b7, Hspa5, Hspa8, Ibsp, Icam1, Id3, Idi1, Immt, Inhbe, Inpp5b, Irf1, Itga7, Ivd, Pnp, Kti12, Lamp2, Lcat, Ldhal1,
Lman1, LOC100910973, LOC120102456, LOC498277, Lrpap1, Magt1, Marchf6, Mbd3, Mfsd2a, Mgat1, Mif, Mrfap1, Mrps5, Msmo1, Mst1, Mtarc1, Nedd4, Net1, Nfe2l2, Ninj1, Nipsnap3a, Nlgn2, Npc2, Nptxr, Nqo1,
Nr1h3, Nr1h4, Nr3c1, Nrep, Nsdhl, Nt5e, Ogfrl1, Osgin1, P4hb, Pabir1, Paxx, Pcbp1, Pck1, Pecr, Pex13, Pgk1, Pgrmc1, Pianp, Plac8, Plau, Pnpla2, Polg, Pon2, Popdc2, Ppa1,
Ppp2r1b, Prdx4, Prelid1, Proc, Prph, Psenen, Psma1, Psme2, Rab11b, Rab5if, Rbp1, Rbpms2, Rdh16, Retsat, Rnf103, Rpl10, Rpl18, Rpl6, Rpsa, Rrp15, RT1-Da, S100a16, S100b, Sc5d, Scarb1,
Scp2, Sdf4, Sdhd, Sec11a, Selenof, Serpina3c, Serpina3m, Serpina3n, Serpina7, Serpind1, Shfl, Slc25a3, Slc25a30, Slc27a2, Slc38a3, Slc40a1, Slc6a13, Slc6a18, Smpd1, Snw1, Snx3, Snx5, Sparc, Srsf11, Ssr2,
Ssx2ip, Strip1, SULT1C1, Sult1e1, Tacr1, Tagln2, Taldo1, Terf2, Tmed2, Tmem176a, Tnfsf12, Tollip, Tprg1l, Tram1, Tsc22d1, Tsku, Txn1, Txnip, Tyrobp, Ube2b, Ubqln1, Ucp1, Vdac3, Vegfa, Vkorc1,
Vmp1, Vps51, Vrk3, Wbp1l, Wbp2, Yipf5, Zfp469, Zfp598, Zfp638, Zfx

Down-regulated or lower (289):
Abca8a, Acaa2, Acadl, Acadm, Acads, Acyp1, Adh1c, Adtrp, Agpat2, Agxt2, Alad, Amacr, Amfr, Ang, Apcs, Apoa1, Apoc1, Apoe, Araf, Arl1, Arl8b, Asgr1, Aspg, Atosa, Atp13a1,
Atp1b1, Atp5f1d, Atp5mc1, Atp5mc3, Atp5pb, Atp5po, Avpr1a, Babam2, Bckdhb, Bkgd, Bnip3l, Bola1, Bzw1, C18h18orf32, C4bpb, C9, Ca5a, Cad, Calm2, Cbr4, Cbs, Ccl6, Cd302, Cd74, Cdc42,
Cdc50a, Cdh17, Cdo1, CES5, Cisd1, Cmbl, Cmc1, Cops9, Cox14, Cox7a2l, Cox7b, Cpb2, Cstb, Cyp2a2, Cyp2c11, Cyp2f4, Cyp7a1, Dcxr, Decr1, Dgat2, Dnajc15, Dnajc9, Dpp4, Dpys, Dram2,
Echdc2, Eef1b2, Eef1e1, Eif2s1, Emc2, Enpep, Erlin1, Erp29, Esd, Etfb, F10, F5, Fam98a, Fbp1, Fbxo9, Fcgrt, Fetub, Fmc1, Fmo1, Gbe1, Gchfr, Gjb1, Gls2, Gnmt, Gnpnat1,
Gsr, Gstp1, Gys2, H1f0, Hacd2, Hacl1, Hadh, Hikeshi, Hmgn1, Hoga1, Hsd17b2, Hsd17b6, Hspb3, Hspe1, Idh3g, Itih3, Itih4, Jade1, Jtb, Kat2b, Kdelr2, Kmt2b, Krcc1, Kynu, Lage3,
Lamtor1, Ldha, Lipc, Mal2, Manf, Mat1a, Mat2b, Mdh2, Mgst1, Mpc1, Mrpl15, Mrpl16, Mrpl17, Mrpl28, Mrpl30, Mrps23, Mrps25, Mrps33, Msrb1, Mtarc2, Mtch2, Mterf4, Naxe, Ndufa3, Ndufa5,
Ndufaf8, Ndufb11, Ndufb5, Ndufb8, Ndufs7, Nedd8, Nek7, Nipsnap1, Nit2, Nme2, Orm1, Osbpl9, Otc, Pah, Papss2, Pbld1, Pccb, Pdia3, Peli1, Perp, Pfdn1, Pgam1, Pgap6, Pgcka1, Phb2,
Pigr, Plekhf1, Plg, Pmvk, Pc, Polg2, Pon1, Ppcs, Ppif, Ppp1cc, Ppp4r3a, Prdx1, Prdx2, Prkd3, Prodh2, Prpf4b, Psma5, Psma6, Psmb2, Psmb3, Psmb7, Psmc1, Psmd6, Psme1, Psme4,
Psmg1, Pts, Pttg1ip, Pxmp2, Qprt, Rab17, Rab38, Rarres2, Rbis, Rcl1, Rdh7, Reln, RGD1561181, RGD1564906, RGD1565157, RGD1565889, Rnase4, Rnf128, Rnls, Rpl10a, Rpl23, Rpl32, Rpl39, Rps10, Rps15,
Rps17, Rps19, Rps20, Rps3a, Rps6, Rps8, Rraga, Samm50, Sar1b, Sdc2, Sdf2l1, Sdhb, Selenop, Serpina10, Serping1, Sert1, Slc10a1, Slc19a2, Slc22a18, Slc22a7, Slc37a4, Slc39a4, Slc46a1, Slco2b1, Smad5,
Smim14, Snrnp25, Sod1, Spp2, Srd5a1, St3gal6, Stt3b, Sub1, Sult1a1, Sult2a1, Tbca, Timm10, Timm13, Timm23, Tm4sf4, Tmbim6, Tmed7, Tmem126a, Tmem14c, Tmem218, Tmem256, Tmem50a, Tpt1, Trap1, Trappc6a,
Trir, Tubb4b, Txndc15, Ugt2b15, Upb1, Uqcrh, Urah, Usp18, Vdac2, Vps29, Vtn, Wfdc2, Xpo7, Xylb
